Set: 5-Hydroxyflavone
Species: Homo sapiens
Database: Enrichr library Proteomics Drug Atlas 2023
Set type: proteins whose abundance changes after treatment with a compound
Resource: https://www.nature.com/articles/s41587-022-01539-0

Up-regulated or higher (141):
- ABCA13 (ATP binding cassette subfamily A member 13)
- ABCF1 (ATP binding cassette subfamily F member 1)
- ADARB1 (adenosine deaminase RNA specific B1)
- ADAT1 (adenosine deaminase tRNA specific 1)
- ADCY10 (adenylate cyclase 10)
- ANTKMT (adenine nucleotide translocase lysine methyltransferase)
- AP5M1 (adaptor related protein complex 5 subunit mu 1)
- AP5S1 (adaptor related protein complex 5 subunit sigma 1)
- APBA3 (amyloid beta precursor protein binding family A member 3)
- APPL2 (adaptor protein, phosphotyrosine interacting with PH domain and leucine zipper 2)
- ARSD (arylsulfatase D)
- B2M (beta-2-microglobulin)
- B4GALT2 (beta-1,4-galactosyltransferase 2)
- BAIAP2 (BAR/IMD domain containing adaptor protein 2)
- BRD10 (bromodomain containing 10)
- BSG (basigin (Ok blood group))
- CCDC112 (coiled-coil domain containing 112)
- CCDC14 (coiled-coil domain containing 14)
- CCDC18 (coiled-coil domain containing 18)
- CDKN3 (cyclin dependent kinase inhibitor 3)
- CELSR2 (cadherin EGF LAG seven-pass G-type receptor 2)
- CENPV (centromere protein V)
- CEP104 (centrosomal protein 104)
- CEPT1 (choline/ethanolamine phosphotransferase 1)
- CINP (cyclin dependent kinase 2 interacting protein)
- COASY (Coenzyme A synthase)
- COMMD2 (COMM domain containing 2)
- COPS2 (COP9 signalosome subunit 2)
- COPS7A (COP9 signalosome subunit 7A)
- COX11 (cytochrome c oxidase copper chaperone COX11)
- CSNK1D (casein kinase 1 delta)
- DEGS1 (delta 4-desaturase, sphingolipid 1)
- DEPDC1B (DEP domain containing 1B)
- DES (desmin)
- DNAH6 (dynein axonemal heavy chain 6)
- DPP7 (dipeptidyl peptidase 7)
- ELOC (elongin C)
- EPHA1 (EPH receptor A1)
- FBXL17 (F-box and leucine rich repeat protein 17)
- FBXL6 (F-box and leucine rich repeat protein 6)
- FBXW2 (F-box and WD repeat domain containing 2)
- FBXW8 (F-box and WD repeat domain containing 8)
- FGA (fibrinogen alpha chain)
- FGG (fibrinogen gamma chain)
- FKBP1A (FKBP prolyl isomerase 1A)
- FLCN (folliculin)
- FNTA (farnesyltransferase, CAAX box, subunit alpha)
- FYTTD1 (forty-two-three domain containing 1)
- GALNT5 (polypeptide N-acetylgalactosaminyltransferase 5)
- GNB5 (G protein subunit beta 5)
- GREB1 (growth regulating estrogen receptor binding 1)
- HNF4A (hepatocyte nuclear factor 4 alpha)
- ICMT (isoprenylcysteine carboxyl methyltransferase)
- IFIH1 (interferon induced with helicase C domain 1)
- KIAA1210 (KIAA1210)
- KMT2B (lysine methyltransferase 2B)
- LARGE2 (LARGE xylosyl- and glucuronyltransferase 2)
- LBR (lamin B receptor)
- LRFN4 (leucine rich repeat and fibronectin type III domain containing 4)
- LTBP1 (latent transforming growth factor beta binding protein 1)
- LYPLA1 (lysophospholipase 1)
- METTL22 (methyltransferase 22, Kin17 lysine)
- MIER3 (MIER family member 3)
- MKX (mohawk homeobox)
- MORC4 (MORC family CW-type zinc finger 4)
- MRPL42 (mitochondrial ribosomal protein L42)
- MRPL50 (mitochondrial ribosomal protein L50)
- MTERF1 (mitochondrial transcription termination factor 1)
- NAF1 (nuclear assembly factor 1 ribonucleoprotein)
- NCKAP1L (NCK associated protein 1 like)
- NDOR1 (NADPH dependent diflavin oxidoreductase 1)
- NIPA2 (NIPA magnesium transporter 2)
- NIPSNAP1 (nipsnap homolog 1)
- NOP10 (NOP10 ribonucleoprotein)
- NQO1 (NAD(P)H quinone dehydrogenase 1)
- NR2F1 (nuclear receptor subfamily 2 group F member 1)
- OMA1 (OMA1 zinc metallopeptidase)
- PALB2 (partner and localizer of BRCA2)
- PCTP (phosphatidylcholine transfer protein)
- PDSS1 (decaprenyl diphosphate synthase subunit 1)
- PHF1 (PHD finger protein 1)
- PIWIL2 (piwi like RNA-mediated gene silencing 2)
- PJA2 (praja ring finger ubiquitin ligase 2)
- PLD2 (phospholipase D2)
- POF1B (POF1B actin binding protein)
- POLR1D (RNA polymerase I and III subunit D)
- POP4 (POP4 ribonuclease P/MRP subunit)
- PPHLN1 (periphilin 1)
- PRODH (proline dehydrogenase 1)
- PRPF4 (pre-mRNA splicing tri-snRNP complex factor PRPF4)
- PUS7L (pseudouridine synthase 7 like)
- PWP1 (PWP1 homolog, endonuclein)
- RAD51B (RAD51 paralog B)
- RCHY1 (ring finger and CHY zinc finger domain containing 1)
- RGN (regucalcin)
- RNF146 (ring finger protein 146)
- RPA2 (replication protein A2)
- RPL26 (ribosomal protein L26)
- RPS21 (ribosomal protein S21)
- RPUSD2 (RNA pseudouridine synthase domain containing 2)
- RUFY2 (RUN and FYVE domain containing 2)
- SBSN (suprabasin)
- SCFD2 (sec1 family domain containing 2)
- SEZ6L2 (seizure related 6 homolog like 2)
- SFI1 (SFI1 centrin binding protein)
- SIAE (sialic acid acetylesterase)
- SLC20A2 (solute carrier family 20 member 2)
- SLC29A1 (solute carrier family 29 member 1 (Augustine blood group))
- SLC41A1 (solute carrier family 41 member 1)
- SLC41A3 (solute carrier family 41 member 3)
- SNRPD1 (small nuclear ribonucleoprotein D1 polypeptide)
- SPINT2 (serine peptidase inhibitor, Kunitz type 2)
- SPIRE2 (spire type actin nucleation factor 2)
- SUMO1 (small ubiquitin like modifier 1)
- TACO1 (translational activator of cytochrome c oxidase I)
- TICAM2 (TIR domain containing adaptor molecule 2)
- TMED3 (transmembrane p24 trafficking protein 3)
- TMEM14C (transmembrane protein 14C)
- TMEM38B (transmembrane protein 38B)
- TNKS (tankyrase)
- TNS2 (tensin 2)
- TPD52L2 (TPD52 like 2)
- TRAIP (TRAF interacting protein)
- TRIM44 (TRIM family member 44)
- TSLIG3C (tRNA splicing ligase complex subunit 3C)
- UBE2D3 (ubiquitin conjugating enzyme E2 D3)
- USP11 (ubiquitin specific peptidase 11)
- WDR20 (WD repeat domain 20)
- WDR54 (WD repeat domain 54)
- XDH (xanthine dehydrogenase)
- YBX3 (Y-box binding protein 3)
- ZFP36 (ZFP36 zinc finger CCCH-type)
- ZNF101 (zinc finger protein 101)
- ZNF197 (zinc finger protein 197)
- ZNF24 (zinc finger protein 24)
- ZNF3 (zinc finger protein 3)
- ZNF302 (zinc finger protein 302)
- ZNF76 (zinc finger protein 76)
- ZNF780A (zinc finger protein 780A)
- ZNRF1 (zinc and ring finger 1)
- ZNRF2 (zinc and ring finger 2)

Down-regulated or lower (141):
ATF1 ATP9A IER3IP1 MFGE8 APOB HMGCR ATXN7L3 SAMD4A CCDC57 SERPINB8 PLEKHA3 CCND3 AGPAT2 CMC4 FBXL15 SOX12 ING4 PML SNCA NDRG2 PHF13 HAL TBC1D16 FRMD5 MLLT6
PTBP1 ZBTB12 LTBR SPRED1 COL13A1 PSAP MIER2 RGS12 TNFSF9 TRIAP1 RWDD2B FGFR1 GRID1 ARG2 RBSN NFATC3 SUPT7L IGFN1 S100A14 CYP4F22 ALG3 TIMM17B PPP2R2D CLCN3 RPP25
AHR ZNF616 TMCC3 S100A5 MCFD2 NHLRC3 PTEN B3GALNT2 FANCC CRISPLD2 HYAL2 BAIAP2 DAP ATF3 RARA ABTB1 LRP1 IL6ST RHBDD2 DOLPP1 IL13RA1 PRKCG RAD23A ABCD4 DNAJC30
LRP12 ABHD3 PROS1 SS18 IGF1R SERINC1 RNF13 UBE2G2 PLCL2 LANCL3 TTC39C TFAP2C CD63 MTF1 CNTRL TMEM39A RSAD1 OGFOD2 DOP1A MEF2A FABP6 PIP4P1 ELK1 FANCL LTBP3
LOXL2 ATP9B NCOA4 ADCY6 SYNE1 PRKD2 GLT8D2 UNC13A EPN3 FRMPD1 PIGX SLC25A21 USP27X FASTKD1 ECM1 LRP10 PLA2G12A MED29 TIAM2 MDM2 TMOD1 ACVR1B STK17A HSCB RBMS1
LPIN1 JAK2 UNC5B PEF1 ABLIM3 LAPTM4A SCNN1A ARMCX5 SPPL2A TNFRSF10D MYL3 BBS7 COL5A1 STARD4 MTARC2 JADE1
